CPC020 VCAP 24H-BRD-K88868628-10.0
Homo sapiens, Enrichr library LINCS L1000 Chem Pert

Set type: genes differentially expressed after treatment with a drug or compound
Resource: https://clue.io/

Up-regulated or higher (92):
AASS, ABAT, ABCA1, ADD3, ADH5, AKAP9, ALDOB, AMT, AMZ2, ANKRD12, ASRGL1, AURKA, BAG4, BCAN, BCL10, BNC2, C11ORF48, C2CD5, CASKIN2, CD81, CDHR1, CEP97, CFH, CLCNKB, CLEC16A,
CLN3, CMAS, CREB1, CTF1, CTRB2, DDX31, DICER1, DNMT1, DPF2, DTL, EDEM3, EP300, EPOR, ERGIC3, ERLIN1, FAM234B, GAPDH, HEMK1, HNF4G, HNRNPH2, HSP90B1, HSPH1, HUS1, IL12A, IPO7,
IQGAP1, ITGA2, ITGA2B, ITPK1, KRT19P2, LOX, LOXL1, LYRM1, MAPKBP1, MELK, MVB12B, NOTCH1, NOX4, NPAS2, NPR2, NPRL3, NR0B1, NR0B2, NR3C1, NTRK2, OGFRL1, PKP3, POLD4, PPP2R5D, PTK2B,
PTPRC, RABL6, RBM15B, RGS9, RPAP1, SMC1A, SPACA9, SPDL1, STX1A, SYNGR3, TAOK2, TMEM258, TMEM97, TNFRSF11B, XK, XPNPEP2, ZNF586

Down-regulated or lower (17):
- CLEC1B (C-type lectin domain family 1 member B)
- CCDC40 (coiled-coil domain 40 molecular ruler complex subunit)
- ADAM3A (ADAM metallopeptidase domain 3A (pseudogene))
- ARL4A (ARF like GTPase 4A)
- DCP1A (decapping mRNA 1A)
- DLK2 (delta like non-canonical Notch ligand 2)
- FN3K (fructosamine 3 kinase)
- ALDOA (aldolase, fructose-bisphosphate A)
- STXBP1 (syntaxin binding protein 1)
- GZMH (granzyme H)
- CADM4 (cell adhesion molecule 4)
- EFCAB14 (EF-hand calcium binding domain 14)
- CCDC33 (coiled-coil domain containing 33)
- CALM3 (calmodulin 3)
- IKBKB (inhibitor of nuclear factor kappa B kinase subunit beta)
- KYAT3 (kynurenine aminotransferase 3)
- HLA-DRA (major histocompatibility complex, class II, DR alpha)
